CPC018 HEPG2 6H-pimozide-10.0
Homo sapiens, Enrichr library LINCS L1000 Chem Pert

Set type: genes differentially expressed after treatment with a drug or compound
Resource: https://clue.io/

Up-regulated or higher (92):
PTPN21, HAVCR1, KIF5C, ITCH, PPFIBP2, FOXC2, RNASEH2A, FAIM, NPAS2, BCLAF1, DICER1, BSPRY, IBTK, C5, CEP104, PRCP, PLXDC1, DNTTIP2, ZNF93, CD44, IL21R, ZRSR2, CCL25, BATF, UTP14A,
SLC38A6, DHRS7, TAF6, IFNGR1, CLCNKB, TBC1D1, ZNF10, ARID5B, BRD3OS, AAK1, KCNQ1, AKR1C1, LAP3, NPTN, SYTL2, CMPK1, ADH5, AK2, PTGES, DSG2, CCDC59, SLC5A6, KIAA0509, CALU, POU4F2,
CD244, ARMC1, GUF1, C11orf71, MTCL1, SERPINB3, FZD3, EPHX2, IL27RA, CALM1, PTPRF, DUSP5, CPD, TAF4, CPNE3, NRIP3, TMPRSS3, ARL8B, FBXL12, HSPH1, ZSCAN12, MELK, HSPG2, RIMS2, AQP1,
PPIA, NABP1, TADA3, ADAMTS7, TGFBR2, DTNA, SLC29A1, SLC30A10, EIF4B, ZNF821, GTF2E2, ZNF33B, CLPX, PLSCR2, PHKB, RRAGA, HNF4G

Down-regulated or lower (48):
ACOT7 ADM ADSS2 AHNAK AKT3 ALOX5AP AP3D1 ARHGAP25 ATG12 ATP6V1C1 ATXN7L1 BABAM2 BAG4 BAHD1 BCAT1 CACNA1D CAPRIN2 CASP2 CCT8L2 CHIC2 CMTM6 DCTN3 DOCK6 DRD1 EBP
EED EIF3M EPS15 EPS8L2 ERAL1 ERBB2 FPGT FRZB HADHB HNRNPL ICMT IDH3A KAZN NRTN OXSM P2RY14 P2RY2 PIK3R4 RAB27A RBCK1 SFN SPDEF UBE2J1
